Gene set: LJP006 MCF7 24H-ZSTK-474-10
Species: Homo sapiens
Database: Enrichr library LINCS L1000 Chem Pert
Set type: genes differentially expressed after treatment with a drug or compound
Resource: https://clue.io/

Up-regulated or higher (123):
- AGR2 (anterior gradient 2, protein disulphide isomerase family member)
- AMIGO2 (adhesion molecule with Ig like domain 2)
- ANK3 (ankyrin 3)
- ANKRD36B (ankyrin repeat domain 36B)
- ANXA1 (annexin A1)
- ANXA3 (annexin A3)
- ANXA4 (annexin A4)
- APOD (apolipoprotein D)
- ATP5MC2 (ATP synthase membrane subunit c locus 2)
- AZGP1 (alpha-2-glycoprotein 1, zinc-binding)
- BNIP3L (BCL2 interacting protein 3 like)
- BTF3 (basic transcription factor 3)
- BTG1 (BTG anti-proliferation factor 1)
- CALCOCO1 (calcium binding and coiled-coil domain 1)
- CAMLG (calcium modulating ligand)
- CAST (calpastatin)
- CAV1 (caveolin 1)
- CCN2 (cellular communication network factor 2)
- CCNG1 (cyclin G1)
- CCNG2 (cyclin G2)
- CD44 (CD44 molecule (IN blood group))
- CDK5RAP3 (CDK5 regulatory subunit associated protein 3)
- CEACAM6 (CEA cell adhesion molecule 6)
- CSAD (cysteine sulfinic acid decarboxylase)
- CST3 (cystatin C)
- DDX3Y (DEAD-box helicase 3 Y-linked)
- DNAJC12 (DnaJ heat shock protein family (Hsp40) member C12)
- DUSP1 (dual specificity phosphatase 1)
- EFNA1 (ephrin A1)
- EGR1 (early growth response 1)
- EIF4B (eukaryotic translation initiation factor 4B)
- ERBB2 (erb-b2 receptor tyrosine kinase 2)
- ERBB3 (erb-b2 receptor tyrosine kinase 3)
- EVL (Enah/Vasp-like)
- FOLR1 (folate receptor alpha)
- FOXO4 (forkhead box O4)
- FXR1 (FMR1 autosomal homolog 1)
- FXYD3 (FXYD domain containing ion transport regulator 3)
- GADD45A (growth arrest and DNA damage inducible alpha)
- GCC2 (GRIP and coiled-coil domain containing 2)
- GRN (granulin precursor)
- GUSBP3 (GUSB pseudogene 3)
- H1-2 (H1.2 linker histone, cluster member)
- H2AC25 (H2A clustered histone 25)
- H2AC6 (H2A clustered histone 6)
- H2BC5 (H2B clustered histone 5)
- H2BC8 (H2B clustered histone 8)
- HBP1 (HMG-box transcription factor 1)
- HECA (HECA ribonucleoprotein granule regulator)
- HERPUD1 (homocysteine inducible ER protein with ubiquitin like domain 1)
- HES1 (hes family bHLH transcription factor 1)
- HLA-E (major histocompatibility complex, class I, E)
- HMOX1 (heme oxygenase 1)
- HSD17B11 (hydroxysteroid 17-beta dehydrogenase 11)
- IER5 (immediate early response 5)
- IFITM1 (interferon induced transmembrane protein 1)
- IGBP1 (immunoglobulin binding protein 1)
- IRS2 (insulin receptor substrate 2)
- KDM3A (lysine demethylase 3A)
- KIZ (kizuna centrosomal protein)
- KLHL24 (kelch like family member 24)
- LETMD1 (LETM1 domain containing 1)
- LXN (latexin)
- MAFB (MAF bZIP transcription factor B)
- MBTPS1 (membrane bound transcription factor peptidase, site 1)
- MGST3 (microsomal glutathione S-transferase 3)
- MMP7 (matrix metallopeptidase 7)
- MT1F (metallothionein 1F)
- MT1G (metallothionein 1G)
- MT1H (metallothionein 1H)
- MT1HL1 (metallothionein 1H like 1)
- MT1M (metallothionein 1M)
- MT1X (metallothionein 1X)
- MXI1 (MAX interactor 1, dimerization protein)
- NPTX2 (neuronal pentraxin 2)
- OLFM4 (olfactomedin 4)
- OPTN (optineurin)
- PAN2 (poly(A) specific ribonuclease subunit PAN2)
- PCMTD2 (protein-L-isoaspartate (D-aspartate) O-methyltransferase domain containing 2)
- PDK4 (pyruvate dehydrogenase kinase 4)
- PIGP (phosphatidylinositol glycan anchor biosynthesis class P)
- PIK3IP1 (phosphoinositide-3-kinase interacting protein 1)
- PLK2 (polo like kinase 2)
- PNRC1 (proline rich nuclear receptor coactivator 1)
- POLR1D (RNA polymerase I and III subunit D)
- PROM1 (prominin 1)
- PTEN (phosphatase and tensin homolog)
- R3HDM2 (R3H domain containing 2)
- RARRES1 (retinoic acid receptor responder 1)
- RFX5 (regulatory factor X5)
- RHOQ (ras homolog family member Q)
- RND3 (Rho family GTPase 3)
- RPS4Y1 (ribosomal protein S4 Y-linked 1)
- S100A8 (S100 calcium binding protein A8)
- SAT1 (spermidine/spermine N1-acetyltransferase 1)
- SELENBP1 (selenium binding protein 1)
- SELENOP (selenoprotein P)
- SGK1 (serum/glucocorticoid regulated kinase 1)
- SH3BGRL (SH3 domain binding glutamate rich protein like)
- SLC12A2 (solute carrier family 12 member 2)
- SLC38A2 (solute carrier family 38 member 2)
- SNHG32 (small nucleolar RNA host gene 32)
- SOCS2 (suppressor of cytokine signaling 2)
- SOX4 (SRY-box transcription factor 4)
- SPATA20 (spermatogenesis associated 20)
- SPSB3 (splA/ryanodine receptor domain and SOCS box containing 3)
- ST6GALNAC2 (ST6 N-acetylgalactosaminide alpha-2,6-sialyltransferase 2)
- STAT6 (signal transducer and activator of transcription 6)
- STOM (stomatin)
- SYNGR3 (synaptogyrin 3)
- TBX3 (T-box transcription factor 3)
- TOMM20 (translocase of outer mitochondrial membrane 20)
- TPBG (trophoblast glycoprotein)
- TSC22D1 (TSC22 domain family member 1)
- TSC22D3 (TSC22 domain family member 3)
- TSPAN7 (tetraspanin 7)
- VAT1 (vesicle amine transport 1)
- VPS51 (VPS51 subunit of GARP complex)
- WDR45 (WD repeat domain 45)
- WDTC1 (WD and tetratricopeptide repeats 1)
- YPEL5 (yippee like 5)
- ZNF277 (zinc finger protein 277)
- ZNF91 (zinc finger protein 91)

Down-regulated or lower (54):
FEN1, FAH, RAD51, AK1, SKP2, CDC6, MCM10, ELOVL6, TUBG1, ENO1, SLN, PITX1, AGT, MCM6, TUBB4B, SRM, CCNA2, TFRC, GINS1, SUV39H1, TUBA4A, NAV3, MCM3, CDC25A, MELK,
EIF1AX, RRM1, ZDHHC6, LMNB1, SMCO4, CCNE2, ZWINT, GALE, ODC1, TK1, PPP2R1B, IMPA2, PSPH, TUBB6, MCM4, MCM5, EREG, AK4, GINS2, CKB, TRIP13, SDC2, GBP1, DTL, BRCA1,
RFC2, H2AX, PNP, HSPB8
